Organism: Homo sapiens
Source: Enrichr library HDSigDB Human 2021
Set type: gene signatures collected for Huntington's disease research
Resource: https://www.hdinhd.org/

Genes (21):
BAALC, CFAP251, CLPTM1, CTNNA2, EMP3, FMC1, FMC1-LUC7L2, HOXA4, LINGO3, NFIC, PEX7, PNMA8B, RFTN1, SNRNP40, TFAP2E, TOX2, TRIOBP, TSEN15, TSPYL5, TTC23, XK

Gene set: Locuses With Increased DNA Methylation In Parietal Lobe Of HD Vs Control GSE72778
Study: GSE72778
